Organism: Homo sapiens
Source: Enrichr library HDSigDB Human 2021
Set type: gene signatures collected for Huntington's disease research
Resource: https://www.hdinhd.org/

Genes (1092):
SLC22A17, FASTKD2, RPS21, CETN2, ZHX3, H4C16, CAMLG, ZNF532, KNOP1, ADM2, PSMG1, AFG3L2, ANG, CACNA1F, CYFIP2, SLC41A3, UBAC2, PCCB, CNTNAP1, TULP4, ANGPTL6, ICOSLG, STING1, RCN1, LAYN,
DDT, NKD2, TNFSF9, PODXL2, VBP1, ANKHD1, DNAJA4, SEMA4D, FOXO4, TMEM169, PRXL2A, EXOSC5, NME2, ABCB1, SPIB, PELO, ARPIN, JAG2, HLCS, TBL1XR1, GNL1, CD5, TCEAL9, RAP2A, ZPR1,
MYOM1, SELENOM, L2HGDH, BCORL1, ACP6, IL16, PGAP3, IRF6, PLXNB1, PRPF38A, H4C9, TIPARP, URB2, ST6GALNAC2, RTL6, FGF9, ATL3, FXYD2, LILRA1, HCFC1R1, CRTAP, CKS2, H4C2, MARCKSL1, LTBP4,
TNFSF13, FOLR2, SLC35B1, SMARCD3, FBXO2, DNM1, SYTL3, SUV39H1, CLK4, SMAD3, ENO2, PLAAT3, TMEM106C, IL3RA, PHPT1, NAT8B, ACRBP, POLR1C, MLPH, EFEMP2, DDX10, YPEL2, VPS35L, QTGAL, SAPCD2,
FRMD6, COL1A1, DERA, TMEM74B, PDIA6, ASAP3, NUPR1, CNPY3, OCEL1, RELL2, ASPRV1, TXNDC17, METTL1, SMAGP, DACT3, RBM28, ADGRL1, ARHGEF10, ACADVL, BCL9, TRIM34, C1RL, MMRN1, SLC29A1, RECK,
CLDND2, AMZ2, F2RL1, SCAMP5, MRPL55, TLCD3B, SEPTIN3, PACSIN1, TCEAL5, LRP8, FLT4, NRP1, RNASE3, PLEKHA4, IZUMO4, CAPRIN2, MTHFD1, PLEKHF1, ITM2C, HYOU1, PATJ, FILIP1L, PCBD1, CTNNAL1, CAPN11,
FERMT3, ELOVL4, GNA11, H4C13, SAMD14, FBXO6, RRP12, MGAT4A, PAFAH1B3, OTUD5, CCR9, PLEKHB1, GNG8, LSM1, TRMT1, SGCE, LST1, APOBR, SMARCB1, F13A1, TCFL5, SNAI3, CUBN, EBNA1BP2, HDGF,
KRT2, ADAP1, H4C5, FOXD2, RNF24, SLC26A6, SYNGR1, FBXO32, MIPEP, BCL6, CARD10, LILRA3, GSPT2, NRSN2, CEP85, RPL39L, MVB12B, REXO5, ITPA, GPX3, MXD1, MXRA7, SIK1, ABCA3, LILRA2,
FMNL2, DPP9, MT3, PFKP, LAMA5, POLR3D, RPL37, ARL4A, PLEKHH2, SMPDL3B, MRPS35, PRRT2, GFM1, MAP3K12, SUSD3, MST1L, MRPL54, GTF2F2, EEF1A2, TIFAB, HTRA1, STX1A, CBX2, TMEM59L, RASGRP3,
NRM, NEDD4L, COG7, DOCK7, CSTF2, H1-10, LGALS9B, ROGDI, LILRA4, SLC1A5, PAK1IP1, ARHGEF10L, PRXL2C, HAPLN4, UFC1, ODAD3, HSPH1, PES1, ALYREF, QTMAN, PCSK5, CYB5D1, FANCD2, GADD45GIP1, MAP7,
ALG8, GTF2IRD1, ZNF24, PLXDC1, DUS3L, STRADA, MFGE8, CDKN1C, PARPBP, PEMT, COL6A2, REEP6, MPDU1, CEP95, TMEM52B, DNAJC12, ST6GALNAC6, LILRA6, TMUB1, SOX12, TNNT1, SAMD1, TRIP10, ZNF219, RARRES1,
TMEM268, TUT4, AKT1S1, MESP1, ELOVL1, HOXB7, ANKRD6, YPEL3, TMT1B, CSNK1E, SULF2, AXIN2, DNAJC3, VCL, MICA, NAGA, PUM3, TTF2, TMEM14A, SUCNR1, ZNF775, NT5C3B, PIAS3, NMB, CXXC5,
BMERB1, THEM6, EIF2B3, MAP4K2, MPZL1, FOLR3, TM7SF2, EXOSC3, NLGN2, LARS2, MORC4, CNFN, TBCD, NOL6, IL12RB1, VPS29, PNMA2, MS4A6E, KLF12, FCRL2, FAM107B, COL18A1, TJP3, ADCY4, HSPA1L,
NIPAL3, CPEB3, TIGAR, TIMM21, SLC17A7, KCNMA1, WDR90, LARP7, LRRC23, TOR3A, RBMX, PPFIA3, FAM131B, AMOT, SLC25A29, SETD4, PDZD4, CRYGS, B9D2, ICAM1, COQ2, ADI1, FOXC1, BLNK, GALR2,
FYCO1, GOSR2, COL9A2, LZTS1, RGS12, CLEC5A, SLC38A7, CHMP2A, POMT1, ATP6AP1L, CLIC5, MEX3B, ADAMTS6, F5, NANS, SUSD4, SPRY1, ADAMTS4, RTN2, GPHN, MCCC2, RGS19, AP1B1, FAM181B, VWF,
UBA7, MEIS3P1, SLC25A37, LGALS9C, YAF2, LETM1, SCARF2, BNIPL, RNASE4, CXCR1, RAB11FIP5, ZNHIT2, MRPL12, LY9, DHRS13, GAMT, MGLL, STPG1, TNFSF4, QPCT, H4C8, ALS2CL, ENC1, PHLDB1, H4C11,
ZFP90, MST1, CORO1A, TSEN2, NSDHL, JSRP1, DAPK2, RAB3IP, CYP4F22, ZNF280D, REM2, SLK, ARMC10, HES6, DNAJB12, ZDHHC11B, HECTD2, GUF1, RAB3C, MEIS3P2, LAPTM4B, TUBG2, KCTD21, BPNT2, TOMM40,
UST, DDIT4, CLEC7A, SIRPB1, LRFN4, EPHB6, NDUFAF5, ATXN7L2, CXCL11, TSPAN7, FEZ2, MARCO, HSD17B6, MYO1G, ZDHHC9, HSD17B8, ARMCX2, COMMD1, MYL6B, YJEFN3, LRRC20, ZNF580, H2BC5, LPIN1, CD84,
ATP23, TYW3, PARVB, TELO2, ST8SIA1, BIVM, CALY, TRIB3, GPAT3, SCIMP, PPP1R16B, KCTD17, UNG, NME2P1, CYP2R1, UBFD1, CDC50B, S100Z, ILDR1, RHOBTB3, SV2A, NME4, BOP1, CLEC12A, FNDC11,
JARID2, KANK3, MAD2L1, PUS1, CAPN12, FZD3, ADARB1, PHF13, FOXD1, ZBTB16, LILRB2, TRPV2, SP140, FOXA3, H4C1, CPT1C, BEX3, VDR, H3C15, HOOK2, SLC18B1, NRBP2, H4C4, MYH10, H2AJ,
METRN, ECRG4, AP3M2, ACO2, LYRM2, FBXO44, CNTNAP2, CCND2, MRPS7, GZMA, XPNPEP2, CCDC81, KLRG1, GDPD3, KCNK6, NOXA1, TMEM44, DYRK3, RNH1, FBXO34, TUBB4B, COLQ, TRIM69, FLYWCH1, CXCR4,
SFXN4, MYO1C, PCOLCE, CAMK2N1, TUBB3, IRAK1, EFNA1, ITGA5, FSD1, FGF11, ICAM2, DOCK9, ARAP3, TMCO4, CLYBL, MYO5A, ADAMTSL5, COL7A1, SH3BGRL2, SP140L, IL27RA, ZNF518B, SLC27A3, MS4A4E, CST6,
BAIAP2L1, SPRYD4, ZBTB21, RNFT2, SNX22, ARHGAP32, ZBTB3, SPATS2, NRIP3, GBE1, ASNS, PTRHD1, ITGB7, SORT1, CDK9, RALGPS1, GLS2, SNRPF, N4BP2L2, LMBR1L, STARD10, IQGAP3, STAG3, CCDC136, NAT8,
HSP90B1, PLAC8, IL18R1, PGLS, THOP1, EML4, GPC2, EMC9, H4C15, PDZD7, IFT140, ANXA1, EIF4G3, FBN2, AMDHD1, RASSF4, SLC29A2, NPAS1, SRR, CCNB1IP1, ITGA4, SPINK2, DNAJC25-GNG10, FERMT2, WDR54,
UBIAD1, MPHOSPH6, SIGLEC24P, GOLGA7B, TSPAN9, LRRC1, OSGIN1, PAPLN, RFX2, HCFC1, KCNJ5, DNAJC11, GTF2IRD2B, ABCG1, SETDB2, ZNF821, CBX7, RRP9, RAPGEF6, UBQLNL, SMC2, EFNA4, TUBB4A, MAP3K6, RAPGEF3,
C1QBP, ADGRA2, P4HA2, RTCA, MAPRE3, DRAP1, SIRPG, IL18RAP, POU2F1, NRAS, WASHC2A, PPP1R13L, LRG1, CMTM8, ITK, IQCK, LILRB5, ANK3, CAVIN1, TRIM7, GIMAP8, SPARC, UPK1A, GRIN3B, RGS11,
NR3C1, SIGLEC1, RNF144A, ZNF541, CORO6, CNPY4, CCDC43, SEPTIN6, NECTIN3, H4C14, PARVG, RNF157, RAD51D, TRIM46, LGALS9, SEL1L3, CDC42EP4, SPATS2L, TOB1, NMRK1, ATF5, PSMA4, CHD9, RIMS3, CDR2L,
FOXP4, ARMC6, FHOD1, ZNF827, PNOC, ATP1B2, WNT1, CXADR, LTB4R, OLFM1, RAB24, CNN3, TMEM200A, ATP2B4, PLOD3, MTMR11, ARHGEF18, CLIP3, KATNAL1, TANGO2, IDH2, FRMD4A, ATP6V0E2, HSP90B2P, MLEC,
HROB, NLRP12, CXCL12, ACTA2, SOX18, LSMEM1, DIS3L, TP53, ROBO3, FHL1, MYO1E, MCEMP1, TEDC1, SEC23B, GJC2, SRPK2, PPID, COL6A1, FAM241B, PTCH1, POU4F1, SLC45A3, SLC35A2, FXYD7, DPP3,
CLDN7, TCEA2, KDELR2, PVRIG, STX8, HAMP, DNAJC25, NRTN, PFKM, CTPS1, CDK2, MRPL15, FOXO3, ALDOC, ZNF185, CLEC4A, LLGL1, H4C12, DDTL, CEP152, SLC68A1, CKB, SLC2A9, CRIP2, SLC16A11,
ZNF526, NFKBIB, TIPE2, NDUFA9, ATP2A2, DENND2C, SLC2A8, F12, PRR7, MCM5, B4GALNT4, NRGN, AVEN, TNFRSF17, POMGNT2, MS4A4A, POLR3F, LYST, ODC1, L1CAM, SAV1, PELI2, SIDT2, NABP1, ZNF281,
DNPEP, GTF3C6, MEIS3, PKN3, MRGBP, SHISA2, MYO7A, LYPD3, AP5S1, MRPL27, ZDHHC24, TMEM71, GFI1, SYNCRIP, RING1, CFP, IGFBP4, ODF2, WDR33, RADX, GPR84, PSMB5, NDRG2, SYP, ZNF217,
RALA, WFS1, SIRT4, SPEG, GSE1, SRRD, ANKRD55, NME1-NME2, PRKAA1, DROSHA, RHEBL1, PMCH, WNT10B, SIRT2, LTA4H, STX6, ACSF2, CAST, ISOC2, CARD19, PFN2, TYSND1, PTH2, TSPAN4, SYNGR3,
RCOR3, COA4, GMPPB, NIPSNAP2, SPCS3, SLC44A1, FEZ1, RAB33A, LTC4S, DCLRE1A, P2RX1, CDCP1, CPAP, TBL1Y, SALL2, CHST14, CXCR6, PRG2, CCL2, ISYNA1, CCDC34, CA11, ITGA3, TMEM9, PCGF2,
HSF4, MS4A6A, GPATCH4, NDUFAF6, NTNG2, DUSP16, DLL1, PBDC1, SLCO4C1, MICB, ATP6V1E2, LILRB1, FUOM, TEAD2, MLKL, PAM, NR1H3, RASGEF1A, ID2, SIGLECL1, MAOA, DBNDD1, SYT11, RIMKLB, PMEPA1,
SERPINI1, GTF2IRD2, TXLNB, RRP15, MEP1A, TCEAL3, DOK4, MAPRE2, SLC25A14, SEMA4F, FANCE, STAT4, MLLT11, A4GALT, SERPINE2, CD96, ABHD11, CHCHD3, HABP4, UBTD1, BAG3, FBLN5, SUSD1, HECW2, COBLL1,
PLEKHA5, PLPP5, ELAPOR1, PWWP3A, KCNG1, RPS6KA4, ZDHHC19, GPATCH2, ABHD8, NDUFS3, PYCARD, NTN5, TRPC1, ICAM5, CAPN1, PTK2, PLTP, SPON1, CDK6, NIBAN3, TREX2, YPEL4, WASHC2C, RHOC, OVGP1,
LANCL2, SOX8, PIGW, MRPL24, H4C6, WDR12, DOCK3, PGM2L1, TPTEP2-CSNK1E, QTRT1, PCNX2, CARD9, ATP5MC1, TUBA1A, MAMLD1, SAMD4A, ATP13A2, CPLX1, CLDN12, PHF20, BSPRY, BLOC1S5, MTARC1, MTURN, ZMYND19,
PLEKHG2, H2BC11, ZNF607, MYADM, RAD51AP1, MTMR12, NCKAP1, TBL1X, IFNAR2, CGN, SRM, SEPTIN4, NDFIP2, PSRC1, ITFG2, SPAG7, NAAA, AHSA1, CNTLN, ZBTB20, CTIF, GPRIN3, KCNK13, SPSB1, ADCK1,
ARMCX5-GPRASP2, EFHD1, H1-2, TMEM145, PROS1, EPC1, TPST1, GRWD1, FGFRL1, GCHFR, MLYCD, GPRASP2, DNHD1, TOE1, NCR3, RNASE2, SLC25A23, STAB1, GPR171, NDUFAB1, PMCHL1, ZDHHC11, TENT5C, DUSP14, FLOT1,
NFE2, BCKDHA, ANKHD1-EIF4EBP3, DLK2, TMEM121, EPHA1, TCEA3, OS9, NOG, DHDH, PPP1R13B, ITGB1BP2, ERRFI1, NEDD4, GIPC1, POGLUT3, FADS3, FXYD1, BTK, NOC3L, H4C3, CDCA7L, HAUS4, FGGY, PPP1R3F,
ESR1, IPO4, SYTL2, ALG14, CDKN2C, UNC45A, CPLANE2, PMEL, TTC27, LZTS3, AHDC1, CMTM4, ASTE1, EXTL2, GMIP, ABCA7, BANF1, DPH2, SLC5A6, PLK4, SS18L1, MAN2B2, NEIL1, MYO10, ENO3,
FAM184A, COL6A3, NR2F6, H3C14, SREBF1, MBOAT7, NDUFA10, CEP68, MICOS13, CR2, GABBR1, P3H3, NT5DC2, GCAT, PMCHL2, PEBP1, HSPA2, ABLIM1, COX19, PCSK1N, DLL3, TRNP1, SLC38A12, ENDOG, CDS1,
RAP1GAP, GLO1, DBN1, FAM216A, FCRL1, CEP70, KISS1R, ATF7IP2, H3C13, PDE12, DRC9, SOX4, RTP4, PRRT3, FAM174A, ANO8, TSPYL2

Gene list: Genes Changed In HDACi 106 Vs Vehicle Treated Friedreich Ataxia Carrier Blood Cells GSE30933
Study: GSE30933
